Organism: Homo sapiens
Source: DSigDB
Evidence: expression signature from Connectivity Map microarrays

Down in PC3 cells (45):
- TMED2 (transmembrane p24 trafficking protein 2)
- NXT2 (nuclear transport factor 2 like export factor 2)
- UBE2G2 (ubiquitin conjugating enzyme E2 G2)
- SPAG9 (sperm associated antigen 9)
- HSPA4 (heat shock protein family A (Hsp70) member 4)
- CYP1B1 (cytochrome P450 family 1 subfamily B member 1)
- MCM4 (minichromosome maintenance complex component 4)
- GRPR (gastrin releasing peptide receptor)
- EXOC5 (exocyst complex component 5)
- GDI2 (GDP dissociation inhibitor 2)
- MAP2K6 (mitogen-activated protein kinase kinase 6)
- SKP2 (S-phase kinase associated protein 2)
- ID1 (inhibitor of DNA binding 1)
- CYB5B (cytochrome b5 type B)
- F2RL1 (F2R like trypsin receptor 1)
- SPRY4 (sprouty RTK signaling antagonist 4)
- XPO7 (exportin 7)
- MRPS12 (mitochondrial ribosomal protein S12)
- ATP6V1C1 (ATPase H+ transporting V1 subunit C1)
- NEK2 (NIMA related kinase 2)
- SNAP23 (synaptosome associated protein 23)
- CCNE2 (cyclin E2)
- NSD2 (nuclear receptor binding SET domain protein 2)
- DDX3X (DEAD-box helicase 3 X-linked)
- MAP3K7 (mitogen-activated protein kinase kinase kinase 7)
- SENP2 (SUMO specific peptidase 2)
- H2BC12L (H2B clustered histone 12 like)
- CHURC1-FNTB (CHURC1-FNTB readthrough)
- SERPIND1 (serpin family D member 1)
- MAT2A (methionine adenosyltransferase 2A)
- EXOSC2 (exosome component 2)
- TAF9B (TATA-box binding protein associated factor 9b)
- MET (MET proto-oncogene, receptor tyrosine kinase)
- TXNIP (thioredoxin interacting protein)
- ILF3 (interleukin enhancer binding factor 3)
- MSH6 (mutS homolog 6)
- GNS (glucosamine (N-acetyl)-6-sulfatase)
- PRPF4 (pre-mRNA splicing tri-snRNP complex factor PRPF4)
- ANP32A (acidic nuclear phosphoprotein 32 family member A)
- SMARCA2 (SWI/SNF related BAF chromatin remodeling complex subunit ATPase 2)
- HES1 (hes family bHLH transcription factor 1)
- FNTB (farnesyltransferase, CAAX box, subunit beta)
- EIF2S3 (eukaryotic translation initiation factor 2 subunit gamma)
- ATP6V1A (ATPase H+ transporting V1 subunit A)
- CDK2 (cyclin dependent kinase 2)

Up in PC3 cells (34):
RPS11, ASNS, EEF1D, CXCL6, SQSTM1, CXCL8, CCN1, BIRC3, GPRC5B, TGFB2, ADRB2, AMIGO2, C1orf116, TCF3, IL6, RPL14, GADD45B, NFKBIA, CXCL2, BIK, PTX3, QKI, TNIP1, DENND3, HERPUD1,
CDKN1A, CXCL1, NAV3, P3H2, IL7R, INHBA, TNFAIP3, INAVA, NFKBIE

Compound: promethazine
